Organism: Homo sapiens
Source: Harmonizome dataset CMAP Signatures of Differentially Expressed Genes for Small Molecules
Set type: small molecule perturbation
Association: gene-small molecule associations by differential expression of gene following small molecule perturbation
Measurement: gene expression by microarray

Increased expression (99):
LUC7L, CEP85, CRY2, BICDL1, MLH3, CALM3, KRI1, GOLPH3L, EGR3, TRAM2, SLC45A2, LRRC37A2, PTP4A1, VILL, ARF3, SRR, GBA1LP, STK4, GP1BA, CYLD, DNAJB9, INTS9, TNFRSF10B, ATG13, NBR1,
PGC, GOLM1, FLI1, CYP2C9, ZNF518A, DDX31, ARL4A, CD300A, METTL8, CUL4B, CHPF2, AQR, HNRNPU, NCOA3, SPTLC1, ELMO2, DCTN4, PRKAB1, MPPE1, SLC1A3, STAM2, DCUN1D4, PPP2R2B, GAB2, ARG1,
RAB6B, ZMAT5, GPNMB, GPSM3, SLC37A4, TMEM127, TBC1D29P, SCD, CTH, PDCL, CLCN3, GIMAP5, NDE1, DOK3, SIRAL2, LHFPL6, ATG10, ZNF510, ADAR, MAPKBP1, MAP2K6, RHOT2, RNF2, MTRR, ZNF408,
RIN3, ZSCAN26, PCGF1, ITSN1, RFX5, CAP2, H3-3B, POTEKP, CAST, ZNF134, RASSF4, DYRK4, NPAT, PRIM2, CLCN7, ZCCHC14, FBXO9, DALRD3, SORBS3, MST1, SETD4, PILRB, LPAR1, HMGCS1

Decreased expression (99):
ABHD3, AP1B1, ARHGAP10, ARMC7, ATG2A, ATP8B1, BRD9, C6orf47, CAPN15, CD69, CHRNA2, CIDEC, COLGALT2, CSK, CTSC, DIXDC1, DOLK, DPP3, EDEM2, EGR2, ERF, FAM174C, FBXL14, FBXO5, FCHO1,
FMO4, FTO, GNG3, GOLGA3, GRPR, GUSBP3, HOOK2, IFNA17, INPP5E, JMJD4, KMT5A, LIN7C, LOC642236, LRCH3, LRRC37A3, LTB, MADCAM1, MAPK12, MBIP, MMACHC, MMP2, MOSPD3, MPST, MYBL2, NAA50,
NABP2, NAPG, NHLRC2, NIP7, NOL6, NRGN, OCEL1, OR1D2, PALS2, PANX1, PDCD10, PDZD8, PEX7, PMM1, PMM2, PNOC, PODNL1, POLE, PSTPIP1, PTBP2, RNF167, RPL23AP32, RPP38, RPS6KA4, RRP1,
SASH3, SCD5, SCRIB, SEMA4A, SLC1A5, SLC7A7, SLC9A1, TAC3, TFCP2L1, TMA7, TMEM14A, TMEM158, TSPYL4, TTC13, TUBB3, TWIST1, UBE2NL, UQCC1, VASP, WFDC2, YTHDF2, ZBTB24, ZNF443, ZNF562

Gene list: maprotiline-1621
